Organism: Homo sapiens
Source: Enrichr library HDSigDB Human 2021
Set type: gene signatures collected for Huntington's disease research
Resource: https://www.hdinhd.org/

Genes (120):
ADGRG1, AIFM3, APBA1, ASIC2, BRI3BP, CACNA1G, CAMK1G, CANX, CAPN5, CBARP, CBLN2, CDH19, CDKN1A, CEP170B, CHL1, CLIP2, CNTNAP4, CORO2A, COTL1, CSDC2, DCAF12L1, DCAF12L2, DSCAM, ELAVL2, FAM199X,
FARP1, FGFR3, FHOD3, FRMPD1, FRMPD3, FXYD6, FXYD6P3, GABRA1, GFRA2, GJB6, GLRA3, GPX3, HAPLN4, HIF3A, HMGA1, HSP90B1, HSP90B2P, HTR1A, HUNK, IMPACT, IQSEC3, ITPK1, LFNG, LNX1, LRRC58,
LY6H, MDGA1, MEGF6, MGAT4C, MINAR2, MYL12A, MYL12B, NDN, NDUFB1, NOTCH4, NRXN2, OLFM2, PABPC1L2B, PAK3, PALM2AKAP2, PAQR8, PCDH8, PCSK1N, PDGFRA, PLCXD2, PLXNA1, PLXNC1, PNMA8B, PNPLA2, PODXL2,
POU3F2, PTGES3, RAB27B, RAB8B, RAPH1, RASGRF2, RERE, RGS17, SCAI, SDC3, SDC4, SEMA3C, SERTM1, SGPP1, SGSM1, SHD, SHISA6, SLC24A3, SLC25A18, SLC2A1, SLC5A3, SLIT1, SMARCC2, SMIM10L1, SNCB,
SULF2, SULT1A1, SULT1A2, SULT1A3, SULT1A4, TBC1D9, TKT, TMEM196, TMEM200A, TMF1, TMOD2, TOX, TOX2, TPPP3, TRAF3, TSC22D3, VWA5B1, WDR1, ZBTB16, ZFP57

Gene list: Genes Up-Regulated In R6/1 Poor Vs R6/1 Good GSE135057
Study: GSE135057
